# CPC006 SW620 6H-imodium-10.0

Organism: Homo sapiens
Source: Enrichr library LINCS L1000 Chem Pert
Set type: genes differentially expressed after treatment with a drug or compound
Resource: https://clue.io/

Up-regulated or higher (46):
ACAA2, ADARB1, ASXL2, BAX, BBS4, BICD2, BRCA1, CACNA1D, CAPZA2, CASP5, CCHCR1, CCND3, CD58, CDC40, CELSR1, CHAC1, COG7, COPS7B, COPS8, COPZ1, CSF2RA, CXCR3, CXCR4, DGCR6L, DNAI2,
DSG2, GNG5, GPATCH2L, GRIN1, GTPBP4, GTSE1, IPPK, ITGB4, KCNK15, MTMR1, OGT, OTUB1, PGGT1B, PLA2G2E, RBMX, TIMELESS, TM9SF3, TSKU, ZDHHC6, ZNF813, ZNF816

Down-regulated or lower (44):
- BRCA2 (BRCA2 DNA repair associated)
- COX7C (cytochrome c oxidase subunit 7C)
- ERLIN1 (ER lipid raft associated 1)
- RNF34 (ring finger protein 34)
- KAZN (kazrin, periplakin interacting protein)
- CYP3A43 (cytochrome P450 family 3 subfamily A member 43)
- NPR1 (natriuretic peptide receptor 1)
- PSG3 (pregnancy specific beta-1-glycoprotein 3)
- IFT81 (intraflagellar transport 81)
- ZDHHC11 (zDHHC palmitoyltransferase 11)
- NPAS2 (neuronal PAS domain protein 2)
- LDB3 (LIM domain binding 3)
- WDR26 (WD repeat domain 26)
- APOC4 (apolipoprotein C4)
- CD84 (CD84 molecule)
- CDK16 (cyclin dependent kinase 16)
- CPA2 (carboxypeptidase A2)
- KRT8P12 (keratin 8 pseudogene 12)
- BRAP (BRCA1 associated protein)
- LGI1 (leucine rich glioma inactivated 1)
- INVS (inversin)
- ASGR2 (asialoglycoprotein receptor 2)
- GAPDH (glyceraldehyde-3-phosphate dehydrogenase)
- EDAR (ectodysplasin A receptor)
- IDUA (alpha-L-iduronidase)
- COL6A2 (collagen type VI alpha 2 chain)
- LOX (lysyl oxidase)
- HRH3 (histamine receptor H3)
- ALDH3B1 (aldehyde dehydrogenase 3 family member B1)
- ANK1 (ankyrin 1)
- ABCC8 (ATP binding cassette subfamily C member 8)
- PDGFRL (platelet derived growth factor receptor like)
- RERGL (RERG like)
- HLA-DRA (major histocompatibility complex, class II, DR alpha)
- PPP1R15A (protein phosphatase 1 regulatory subunit 15A)
- POLD4 (DNA polymerase delta 4, accessory subunit)
- ZNF91 (zinc finger protein 91)
- ABHD5 (abhydrolase domain containing 5, lysophosphatidic acid acyltransferase)
- DNAH9 (dynein axonemal heavy chain 9)
- PPP6R1 (protein phosphatase 6 regulatory subunit 1)
- CIB2 (calcium and integrin binding family member 2)
- CCDC30 (coiled-coil domain containing 30)
- HMOX2 (heme oxygenase 2)
- AGL (amylo-alpha-1,6-glucosidase and 4-alpha-glucanotransferase)
